C4orf36
Homo sapiens, CM4AI KOLF21J CRISPRi Gene Perturbation Atlas, Harmonizome

Up-regulated genes (249):
ABCA4, ADAMTSL5, ADAT3, AGPAT1, AGR2, AIRE, AKR1B15, ALX4, AMDHD1, ANGPTL7, ANKRD55, APOB, APOBEC3A, APOBEC3G, AQP7, ARHGEF15, ARID3A, ART1, ASB17, AZGP1, B3GNT4, B3GNT8, B4GALNT2, BAHCC1, BATF2,
BIRC7, BMX, BTN3A1, BTNL9, C10orf90, C13orf46, C16orf89, C18orf63, C1orf162, C22orf31, C2CD4A, C5AR2, C8orf89, CA5A, CAMK1G, CASS4, CCDC178, CD22, CDH17, CFAP119, CHAD, CHRM4, CITED1, CLCF1, CLEC1A,
CLEC20A, CMTM2, CMTM5, CNFN, COMMD6, COX17, CRYGA, CRYGN, DEUP1, DHRS9, DNAH10, DNAJC22, EBF4, ECE2, EDAR, EDN1, EGR3, ELAVL3, ELK3, ETV7, F5, FAM151A, FAM177B, FAM240A, FBXL22,
FREM3, GADD45G, GFI1B, GLYAT, GOLGA8R, GPR107, GUCY1A1, GZMA, GZMM, HAMP, HAS3, HMGCLL1, IFT70B, ING3, ITGAL, KASH5, KCNMA1, KLHL11, KLHL17, KLK5, KRT80, LAMB3, LBP, LCN10, LCT,
LGSN, LIPN, LMX1A, LOC107986837, LPA, LYVE1, MAGED4B, MAGIX, MC5R, MEP1A, MESP1, MFAP1, MGAM, MPHOSPH6, MRPL30, MS4A12, MT1A, MUC15, MYLK2, MYOM2, MYOM3, NACA2, NEFL, NF2, NKX1-2,
NOTCH4, NPPC, NTSR2, NUDT4B, NUGGC, NXNL1, OPHN1, OPN1LW, OR10AD1, OR2A12, OR2A7, OR52E6, OSBPL6, OSTN, OTP, OXER1, OXGR1, P2RX2, PAGE4, PARL, PAX9, PCDHGA2, PCNX2, PCSK2, PF4V1,
PLD2, PLEK2, PLGLB2, PLSCR5, PLXDC2, PNMA5, POF1B, POU6F2, PRH2, PRSS57, PSCA, PSD, PSKH2, PSMG3, PTGDS, PTGIR, PTGS2, PTRH1, PYGO1, QSOX2, RANBP3L, RASSF10, RBP4, RGS4, RGSL1,
RHCG, RNASEL, RNF113B, ROPN1B, RP1, RPEL1, RSAD2, RSRC1, RTL5, RUFY4, RUNX1T1, SAMD5, SDR16C5, SDR9C7, SFTA2, SH3PXD2B, SH3TC2, SHBG, SLC11A1, SLC22A10, SLC26A4, SLC35G5, SLC39A13, SLC6A3, SLC9C1,
SPMAP1, SRGN, ST8SIA1, SYTL4, TBX6, TCAP, TCF7, TDRD9, TDRKH, TEX53, TG, TGM6, THAP11, THBD, THRB, TMEM132E, TMEM177, TMEM212, TMEM213, TMEM225B, TMEM82, TMPRSS11D, TNFAIP2, TNFRSF19, TPSG1,
TREM1, TRIM7, TSSK3, TTBK1, TTC16, TUSC1, TXNDC8, UBAP1, UGT2B4, UNC5D, VWC2L, WAS, WDPCP, WFDC10A, XIRP2, XPO4, YPEL3, ZBTB20, ZC3HAV1, ZNF462, ZNF623, ZNF646, ZNF787, ZSWIM8
